Organism: Homo sapiens
Source: Enrichr library Sciplex Drug Perturbation Signatures 2025
Set type: genes differentially expressed after treatment with a drug or compound
Resource: https://jaspar.elixir.no/

Up-regulated or higher (500):
ABR, NEMF, RPL38, LRP5, BTBD7, MYO1B, HOMER2, PACSIN2, RBM41, CGGBP1, BTBD9, PSMB5, NAMPT, USP9X, HADHB, KIF4A, TRNT1, WDR20, BICD1, DLG1, ZC3H15, RPS19, CEACAM6, TLN1, ARHGAP18,
IARS1, TMEM161B, KRT8, KRT81, PTMS, ATAD5, SMARCA4, MAP7, MRPS18B, CUL4B, GARRE1, NRDC, SCAP, RBM15, MORC4, CNTN1, CUTC, DST, KIAA1549, TRAPPC9, MYL6, DNAJA1, ILF3, RPL5, MCCC2,
ETV5, PTP4A2, MAP3K21, MYL12B, MPDU1, PDGFD, MEIS2, LDHA, VPS72, ALCAM, IRF3, RNASE12, PLS3, CNNM2, NUMB, RPL27A, TRIM27, DCAF1, UBL4A, MRPS10, MINDY3, DDX59, H2AZ1, TBCA, FADS2,
SLMAP, NCKIPSD, MAP2K2, BMP6, TARS1, PLD5, AREG, AHI1, CHCHD2, TNFSF15, FAM193A, FRYL, KIF21A, TLR1, TMPO, PSMB6, DCBLD2, RBM4, UBB, ATP6AP1, CMC1, FTL, ANXA1, CCDC18, SRGAP2,
RNASEH1, CNOT1, NTRK3, FBXO33, PKP4, UACA, NAA25, APLP2, LMO7, HP1BP3, PDZD8, RAD51B, JPT1, SIK3, HSPH1, ARHGEF11, GPR107, TMED3, ENO1, PLOD1, FANCA, DMXL2, RPS3, ARHGAP35, PCSK5,
RHOT1, S100A6, NRIP1, DHX36, ZNF655, MAP4, MYH14, AKAP12, UBTD1, IGSF1, USP7, INPP4B, MAP3K2, NCOR1, SLC35F2, STARD7, SLC35B4, SHISA5, ANKRD30BL, SON, ZFHX3, DKK1, ELK4, MTHFD1, C1QBP,
GALNT15, TMEM120B, SUCLG1, TPM3, ASF1B, FTH1, HSP90AA1, EBF1, EVA1C, SETDB1, NF1, ANO5, SLC12A2, SND1, TFDP2, GPC6, DGKH, TXNRD1, ADAM9, CAPZA2, TUBA1B, NCAPG2, AKR1B10, SFXN5, PLPP1,
PDCD5, EYA4, KAT6B, RUNX1, SNF8, PCDHB16, TBC1D5, HNRNPA1, NAA35, CAND1, AKR1C1, PLEC, TUBB, BICDL1, EXOC6, PHF20, ATF7IP, HIPK2, CREBBP, OSBPL10, LRP6, SIPA1L1, BCL2L1, PFN1, LDLR,
XPO1, MAPK8, FASN, ATXN1, TSC22D1, MTBP, TNS3, ADD3, SUPT3H, ATP2B1, MLLT3, SLC17A5, ABCC2, CDR2, IQGAP2, LARGE1, CYP24A1, RSRC2, CRLS1, SOCS4, AKR1C2, SNX13, ANAPC2, NTN4, PPM1B,
LPCAT3, AVL9, UBE2H, GDF15, EIF2S1, AGO2, ABL1, ZBTB38, HSPA8, NCKAP1, SLC3A2, ARL6IP6, RUNDC1, ATP1B1, TRIM37, GAPDH, IP6K2, TCP1, MAML3, FRMD3, RSPO3, SERPINA2, ZNHIT1, SMC1A, SH3GL1,
PKM, CCNI, DNAJC3, EPB41L1, ASCC1, PPP1R12C, EIF3H, FLNA, FAM120C, EIF4G3, YWHAB, LPIN1, GOLGA2, SP3, YIF1B, CTSL, DOCK10, TXN2, SZRD1, ZWILCH, MPHOSPH8, SLC22A23, SMYD3, NUP153, BTRC,
AP1S3, NBAS, MLLT10, DGAT1, COPB2, PPP2R2A, GOSR1, GNE, ZFC3H1, SERPINE1, ELF3, RNASE3, ECPAS, FARSB, SEC24D, TLR6, PRDX1, MLF2, EGLN1, MTMR6, UBE2E1, AURKAIP1, ARMH3, HNRNPD, HNRNPLL,
COX8A, SOCS6, AGTPBP1, ANKRD28, RPS18, DENND1A, MUSK, CUEDC1, TTC21B, TXNDC12, TGFB2, MED13L, UPF2, AFF1, RAD9A, RAD18, SBF2, ZHX3, ALDH3A1, TBK1, TTC3, EDEM3, FBXO46, SLC1A5, CEBPD,
SLC2A6, SEL1L, SSRP1, DCP2, PTDSS2, UGGT1, ITFG1, FRK, POLK, TTC27, ACER3, AAGAB, PGPEP1, LRP11, CD81, USH1C, KMT2C, MED14, NEK9, KMT2E, PSMA4, DSTN, CEP350, KIF2A, SYNJ2,
MBNL1, RBPJ, RASSF8, NRCAM, ARL4C, PPP6R2, SGPP1, HECTD1, MRTFB, TLE5, LCLAT1, TM9SF3, FTO, MLEC, SIK2, NEDD9, TGOLN2, PLIN4, SETX, NPTN, SEMA4G, ATP8B1, MARCKS, LMAN2, NOP56,
GPX2, PACS1, SLC2A13, GNS, SLC1A4, ANXA2, ANKS1B, CTCF, RBBP8, HNRNPA2B1, TAF2, MAPKAP1, UGDH, MBD5, SIGMAR1, BCL11B, NUCKS1, RBFOX2, PTRH2, ANKLE2, KDELR1, OSMR, RBBP6, S100A4, PDE7B,
P4HB, AKR1C3, ARHGAP21, FAT1, MYO1E, GOLGB1, TAF13, ATAD2, PHGDH, VPS13B, ITGB1, PLCE1, ATP1B3, ITGAV, NT5C3A, KIF18B, EZH2, PHAX, QKI, HIF1A, PABPC1, TPST1, RPS20, ZNF500, IGSF11,
HMGB1, S100A10, CDK6, PDE4B, SMURF1, GSTP1, CCDC142, EFNA5, CAP1, ALDH1A1, AGAP3, AGFG1, BZW1, DSTYK, BRCC3, CHD9, AKAP13, CEP126, PSMD14, AFG2A, PSMB2, CENPM, MRTFA, FNBP1L, PAPPA,
TNIK, PGAP4, PBX3, DFFA, POLR2C, EIPR1, LYRM2, ABCB8, TGIF1, KHSRP, RPS27A, MAGT1, OSBPL8, RAB33B, ATP6V1A, SLC38A2, RGS20, CCAR1, CPT1A, GULP1, PIKFYVE, NQO1, TIMM23, VIM, MTCL2,
PIK3C2A, LAMA5, RAB10, PITPNM2, ACLY, SYCP2, SCD, UBR3, ARRB1, CAMK2G, ACVR1B, TAF3, NOP58, NDC1, LPP, COMMD10, TNFRSF1A, SF3A1, XRCC6, EDF1, ENAH, CAVIN1, TMEM135, PIGU, MCM9

Down-regulated or lower (500):
AATF, ABCC3, ABCC4, ABL2, ACACA, ACBD6, ACTR2, ADAMTS10, ADGRG6, AGAP1, AKT3, AMBRA1, ANK3, ANKFY1, ANKIB1, AOPEP, AP2B1, APP, ARHGAP26, ARHGAP29, ARHGDIA, ARHGEF12, ARID4A, ARL15, ARSD,
ASCC3, ASPH, ASPM, ATAD2B, ATG4B, ATM, ATOSA, ATP5F1D, AXL, B3GALNT2, BABAM2, BASP1, BCAS3, BDP1, BICC1, BIRC6, BLTP2, BLVRA, BMPR2, BRWD1, CA12, CABLES1, CACNA1D, CALR, CAMK1D,
CANX, CAPNS1, CASK, CCDC57, CD44, CEMIP, CFLAR, CHCHD3, CHD1, CHD4, CHD7, CLASP1, CLASP2, CLCN3, CLU, CNKSR3, CNTNAP3, CNTNAP3B, COL4A6, COPB1, CP, CPEB4, CPLANE1, CPLX2, CRK,
CRTAC1, CSNK1A1, CTNND1, CTSC, CTSD, CYFIP1, DAPK1, DARS1, DCAF10, DCAF7, DDX50, DDX52, DDX6, DENND4A, DENND4C, DENND5B, DNAAF9, DNAH14, DNAJC1, DNAJC5, DNM3, DOCK1, DOCK5, DOCK8, DROSHA,
DSCAM, DYNC1H1, EHBP1, EIF2AK1, EIF2S3, EIF3B, EML4, EP300, EPB41, EPB41L4A, EPC2, EPS8, ERC1, ERC2, ERRFI1, ETV6, EXOC6B, EZR, FAF1, FAF2, FAM107B, FAM168B, FAR1, FER, FGA,
FGD6, FHIT, FILIP1, FKBP5, FLOT2, FN1, FNDC3B, FOXK2, FOXN3, FOXP1, FRAS1, FRMD4A, GABPB1, GALNT10, GAREM1, GBE1, GDNF, GLDC, GMDS, GNB5, GNPDA1, GOLGA4, GOLM1, GPATCH8, GPCPD1,
GPD2, GPHN, GRAMD1A, GRAMD1B, GRB2, HDLBP, HEATR1, HECTD4, HERC4, HIBADH, HIP1, HMGCS1, HNRNPUL1, HOOK3, HPCAL1, HSP90B1, HSPA4, HSPA9, ICE2, IGF1R, ILKAP, IMMP2L, IMMT, INPP4A, IPO7,
IPO9, IQGAP1, ITCH, ITFG2, ITGA3, ITGB4, ITM2C, ITPRIPL2, JAK2, JUP, KANSL1, KHDC4, KIAA0319, KIAA1958, KIF13A, KIFC3, KLHL5, KMT2A, KMT5B, KPNB1, KRIT1, KYNU, LAMB1, LARP1, LARP4B,
LDLRAD3, LIMS1, LLGL2, LMBR1, LPGAT1, LRIF1, LRIG2, LRMDA, LRPPRC, LRRK1, LRRK2, LSM14A, LTAP1, LUC7L3, MACF1, MACROD2, MACROH2A1, MAGI3, MAP2K5, MAP4K3, MCU, MDM2, MEF2D, METAP2, METTL15,
MGLL, MGST1, MGST3, MICU1, MKLN1, MLPH, MPP3, MPRIP, MPZL1, MRTO4, MSI2, MTA3, MTDH, MTHFD1L, MTUS1, MUC5B, MYO1D, MYO6, MYO9A, NAP1L1, NAV1, NBEA, NCOA6, NCOR2, NEDD4,
NFAT5, NFATC3, NHS, NIN, NOVA1, NPEPPS, NR2F2, NRG1, NRP1, NSMCE2, NUDCD3, NUP98, OGA, OLA1, OPHN1, ORC3, OXSR1, PALLD, PANK2, PAPOLA, PARD3B, PARM1, PATJ, PBX1, PCCA,
PCDH9, PCED1B, PCM1, PCMTD1, PCNX1, PDE10A, PDE1C, PDE3A, PDE4D, PDE8A, PDE8B, PDIA3, PDIA4, PDLIM5, PDPR, PDXDC1, PELP1, PGK1, PHF12, PHF14, PHF8, PHKB, PICALM, PITPNB, PKN2,
PLA2G4A, PLA2R1, PLCB1, PLCH1, PLD3, PLEKHA6, PLOD2, PMEPA1, PNISR, POC1B, POFUT3, POLR1A, PPHLN1, PPP1R13B, PPP1R9A, PPP4R2, PRC1, PRKAR2A, PRKD2, PRKDC, PRPF38B, PRPF40B, PRR14L, PSD3, PSMA7,
PSMD8, PTBP2, PTGR1, PTPN12, PTPRG, PTPRK, PUM2, R3HDM1, R3HDM2, RAB1A, RAB3GAP2, RAB7A, RABEP1, RABGAP1L, RACK1, RANBP17, RAP1B, RAP1GAP2, RBFOX3, RBL2, RBM14-RBM4, RBM39, RBMX, RBPMS, RCC1,
RCC1L, RDX, RERE, REV3L, RHPN2, RIN2, RNF111, RNF130, RNF149, RNF169, RNF213, ROBO1, RORA, RPAP2, RPH3AL, RPL13A, RPL28, RPL29, RPRD1B, RPS11, RPS2, RPS21, RPS5, RPS6KA3, RPS9,
RSL1D1, RSRC1, SAE1, SCAF8, SCFD1, SCN9A, SDCCAG8, SEC24B, SECISBP2, SEMA4B, SEPTIN6, SERINC5, SF3B1, SFPQ, SFTPA2, SGCD, SHANK2, SHLD1, SIPA1L3, SKIL, SLC22A3, SLC25A13, SLC9A7, SMAD2, SMURF2,
SNX5, SNX6, SPATA7, SPG11, SPNS1, SPPL2A, SQSTM1, SRGAP1, SRSF4, SSH1, SSH2, STAT3, STRN, STXBP4, SUMF1, SUPT16H, SUPT6H, SYAP1, SYBU, TAF15, TANK, TAX1BP1, TBC1D22A, TBC1D8, TBL1X,
TCF12, TCF7L2, TEAD1, TENT2, TET3, TFAP2A, TFPI, TGFBI, THADA, THSD4, THSD7A, TJP1, TLK2, TM4SF1, TMEM156, TMEM230, TMEM87A, TMOD3, TNFRSF10B, TNRC18, TOP2A, TP53, TPT1, TRA2A, TRAF3,
TRAM1, TRIO, TRIP12, TSPAN4, TTC28, TTL, TUBGCP5, TUT4, UBA2, UBAP2, UBC, UBE2D2, UBE2E2, UBE2E3, UBR1, UBTF, UNC13B, URI1, USP25, USP3, USP32, USP36, VASP, VPS35L, VPS54,
VPS8, VSIG10, WASL, WDR44, WDR72, WIPF1, WIPF2, WNK1, WWOX, WWP1, XPO5, XRCC5, YAP1, YWHAE, YWHAZ, ZBTB20, ZBTB4, ZFP36L2, ZMAT4, ZMYM2, ZNF518A, ZNF638, ZNF652, ZNF704, ZRANB3

Gene set: A549 TOREMIFENE CITRATE 10NM 24H
